Set: PRPS2
Species: Homo sapiens
Database: Harmonizome dataset CM4AI KOLF21J CRISPRi Gene Perturbation Atlas
Description: phosphoribosyl pyrophosphate synthetase 2. This gene encodes a phosphoribosyl pyrophosphate synthetase that plays a central role in the synthesis of purines and pyrimidines. The encoded protein catalyzes the synthesis of 5-phosphoribosyl 1-pyrophosphate from ATP and D-ribose 5-phosphate. Alternate splicing results in multiple transcript variants. [provided by RefSeq, Mar 2010] (NCBI Entrez Gene Database, 5634)
Set type: gene perturbation
Association: gene-gene perturbation associations by differential expression of gene A following perturbation of gene B
Measurement: gene expression by RNA-seq

Increased expression (224):
MUC5B, PKD2L1, LONRF3, HBB, OXT, IL2RG, ATOH1, CAP1, PTGS2, GALR2, SPDYE11, CLEC5A, PLCZ1, XCL2, MUSK, SHCBP1L, TRIM77, SUSD2, TRPV5, C1orf146, TDRD9, ZAP70, YAP1, OR6B1, C14orf180,
NRGN, ASCL2, ZNF648, OR52I2, ARX, POU5F2, PADI1, WFDC11, MEIG1, ACY3, ROPN1B, MYL5, ITIH6, TTPAL, ALDH8A1, FGF7, RNASE2, HRG, GREM1, PRG4, GPR37L1, IL5, CXCL11, TMEM235, DAO,
CFAP99, DMP1, GATA1, PCDHA7, LY6K, BST1, PNPLA1, ABCA8, UGT2B7, C7, UTS2, NR0B1, GLIPR1L2, CCR3, PGC, IZUMO4, USH1G, GNLY, OR52A5, ASB4, NANOS2, TXNDC8, DPEP2, TCHH, OR10A6,
C8orf48, RAB36, SLC5A1, SLC22A14, TPBGL, GJA3, TMPRSS11F, HRH1, FOLR1, FCMR, LAX1, SLC5A9, UCP3, TGM5, MYL3, EHF, CERKL, CLDN34, CERS3, UTS2B, LOC124903233, OR56A3, OXGR1, ZNF703, DNAJB13,
DMRT2, PIH1D2, RGS4, KLHDC1, SPZ1, DNAAF6, TEKT5, IL19, HPX, ADAM7, TBC1D10C, BPIFB1, TREH, TRIM50, CAMK2B, EMX2, TAS2R50, FAM209A, CDHR5, TBXA2R, CYP2A6, BCO1, PCP2, CXCR6, WNT10B,
NFILZ, OR52N2, PLGLB2, POU3F2, KCNA7, OR52N4, CARNS1, GH2, SFN, SLC36A3, LRRC74A, ITGAL, SFTPA1, MAPK8IP2, DYDC1, ADRA1B, GABRG1, TTC36, CARD9, SUN3, MBOAT4, HGFAC, LMX1B, HS3ST6, TBXT,
CIDEA, PPP1R27, HSPB9, TCF21, ELANE, SLC17A6, DRC1, OR14K1, KPNA2, CLIP4, RETSAT, ABCC6, GPATCH2L, ADGRB3, ZSCAN5A, AUP1, ARL10, MYADM, MTMR2, RPS6KA4, ZNF385C, USP18, IDH2, TMEM269, PITRM1,
CCM2, PRMT3, STX10, PLSCR1, DMPK, C1orf21, APPL2, SLC52A1, ATP5F1A, DNAJC16, OR13G1, MED14, TBL3, NSRP1, ASAP2, ZFAND5, ZBTB34, CSDE1, RUNDC3B, UAP1L1, ZNF214, PPP3CB, DPH6, HUWE1, GTF3C6,
NAXD, RRN3, TCTN1, PARS2, GATB, GNG12, GLS2, UBE2Q1, CACNA2D2, PPP2CA, CBLC, ARHGAP18, SLC16A12, CLK3, BDH1, DPP10, NT5DC1, CBFA2T2, ATP1A3, NPIPB15, TRPA1, PRDM6, LOC107985101, GDF11

Decreased expression (106):
PDE7B, SPDYE6, ANKRD65, KRT222, MAMDC4, RAD51AP2, BNC1, THRSP, PDF, ZNF804B, FAM229A, FAM43B, ZNF471, SHROOM1, ZNF534, SERTM1, CLCNKB, GABRR1, GPR22, FAM209B, CCDC175, ERVW-1, BHMT, FAM167B, ANAPC2,
LIPH, ADGRE3, ZNF750, RAN, SGPP2, ALX1, ASPA, CC2D2B, MUC19, KIF3B, NDUFAB1, ZXDC, ACP2, SDE2, RPL26, PRPS2, MTMR12, ARIH2, ISOC2, REEP1, CNGA4, CRLS1, MPZL1, MED31, UBE2A,
EEF1B2, RPS19, NOP10, CLPTM1L, TCF25, LRRC27, LRP11, GOPC, PTPRN2, EIF3H, MXD4, RUNDC3A, GABARAPL2, HIP1, CYFIP1, BCL2L11, ZC2HC1A, VHL, GDAP1, KRT10, SLC26A2, PEX3, TCP10L, MTMR6, GLIPR1,
ZNF774, SCN3B, HNRNPH1, KIF24, OSTM1, BTN2A1, MRPL54, PTMS, MARCHF10, PACSIN3, MAPDA, VWA2, MAPK1, ACTR2, CACNA1F, LYNX1, ARSD, NICN1, GSPT1, MRPS24, CPD, SIRT1, PACSIN1, MMADHC, RAD18,
PUM3, TPST2, SESTD1, MCPH1, CENPA, MRPL30
